BRD-K63828191_-666_MCF7_6.0_h_10.0_um
Homo sapiens, Harmonizome dataset LINCS L1000 CMAP Signatures of Differentially Expressed Genes for Small Molecules

Set type: small molecule perturbation
Association: gene-small molecule associations by differential expression of gene following small molecule perturbation
Measurement: gene expression by L1000 assay

Increased expression (15):
- 1060P11.3
- CLIC4 (CLIC family member 4)
- GCH1 (GTP cyclohydrolase 1)
- ID3 (inhibitor of DNA binding 3)
- NUPR1 (nuclear protein 1, transcriptional regulator)
- PALLD (palladin, cytoskeletal associated protein)
- PDGFC (platelet derived growth factor C)
- PSMD2 (proteasome 26S subunit ubiquitin receptor, non-ATPase 2)
- RHOBTB3 (Rho related BTB domain containing 3)
- RPL27A (ribosomal protein L27a)
- RPL38 (ribosomal protein L38)
- RPS11 (ribosomal protein S11)
- SPINT2 (serine peptidase inhibitor, Kunitz type 2)
- TPD52L1 (TPD52 like 1)
- TXNIP (thioredoxin interacting protein)

Decreased expression (10):
CXCL1, CD9, DDAH1, OLFM1, XIST, SPOCK1, MMP12, ETS1, TOX3, GNG11
